Organism: Homo sapiens
Source: Enrichr library LINCS L1000 Chem Pert Consensus Sigs
Set type: genes differentially expressed after treatment with a drug or compound
Resource: https://maayanlab.cloud/sigcom-lincs/#/Download

Up-regulated or higher (239):
ADCY9, SOBP, QSOX1, SLTM, ATP2A3, RTN2, MMP7, IPO13, PPP1R1A, CLDN4, MGP, SHTN1, STK26, CTBP2, CD44, MTRR, HOXC10, KCNAB1, SEMA3C, LTF, CANT1, KCNN2, DGKZ, AGAP1, ASS1,
DACH1, ZDHHC11, GTPBP2, PILRB, DEGS1, NBEA, RPS4Y1, UCP2, HPN, CASP3, VEGFA, MICU2, HNRNPA1, AMDHD2, CHRDL1, ESR1, CDK5RAP3, SRRT, TCN1, NRCAM, EXT1, INPP5A, AKR1C2, EPCAM, LCN2,
SUCO, SNAP25, TUBGCP3, IGF1, CRISP3, ADCY1, MSMB, TESC, LGR5, CFD, CRYM, NOTCH1, TARP, DCLK1, ITGA7, KCNK3, LAMP5, SORBS1, FUT1, NPIPA1, PTP4A3, TMSB15A, BCAT2, HERC5, SUGP2,
SAFB2, RNH1, TGFBR3, ANAPC2, TCTA, TMEM158, HSPB8, C2CD5, SRSF5, GOLGA8A, TUBB2B, DES, ACTG2, ANP32E, STK38, EPS8, CES1, SVIL, NUPR1, KLK3, NBPF10, TFF1, PRKCZ, SULT1C2, CLGN,
TMC5, FRZB, KRT15, TRPM4, TRRAP, BUB3, ACSM3, COL16A1, PTN, FAAH, SEMA4C, MAGED1, SLIT2, TLE2, CUL9, BCAM, FASN, PLTP, COL14A1, STK39, PROM1, QPRT, ARHGAP1, SFRP1, TNMD,
DNAJA3, IGFBP5, LYN, MEIS2, PTPN6, CST3, CA12, MICALL2, MPPED2, HIRA, PDLIM3, NOTCH2NLA, CKAP4, PDIA3, TPCN1, NUP50, PCP4, NUSAP1, MYH11, GATA2, LUM, MATN2, PRUNE2, HIP1R, CRY1,
FARP1, RTN3, MICAL1, DHDDS, DXO, KLK2, ACADVL, TPPP3, NUCB1, ENPP1, MAOA, OSBPL8, PHGDH, PIK3C2B, ARGLU1, PDGFC, JUND, SLC7A8, TBL1X, SEC16A, MLPH, ERBB3, PLAAT3, SLC3A1, SMTN,
BHMT2, EDRF1, ALDH4A1, TM9SF3, IFRD2, PLAAT4, NVL, MUC5B, NCAM1, CMTR1, CHST2, GUSB, ISL1, TXLNA, CFB, KDM5D, GPNMB, REEP1, DDX11, POLR3B, DST, OLFM4, CCDC86, GOLGA8H, AZGP1,
LY6E, TRIB3, PIP, KIF5B, RHOBTB1, EEF1A2, TIMP1, GALNT11, RGS5, CLDN3, SLC29A1, VLDLR, WASHC4, PRKAR2B, SIDT2, MGLL, COL6A2, MTCL1, PAN2, NR2F2, PDGFRL, RRBP1, NAV2, SV2C, STEAP3,
SCD, SLC16A6, GOLGA4, PIK3R1, AGR2, CYP1B1, COL9A2, MMUT, ERBB2, CXCL14, TSPAN1, PKN1, DDAH1, PDZRN3

Down-regulated or lower (250):
ABHD6, ABI2, ADAM12, ADH5, ADM, ADORA2B, AGPS, AKT3, ALCAM, ALOX5AP, ANXA1, APOLD1, AQP9, AREG, ARHGEF12, ATF3, BAZ1A, BCAT1, BCL2A1, BEX3, BIRC3, BMP4, BTG3, CA2, CALCRL,
CAPRIN1, CASP4, CCN2, CD27, CD40, CD48, CD52, CD53, CD55, CD59, CD69, CD86, CD99, CEMIP, CFAP20, CFLAR, CH25H, CHI3L1, CHMP1B, CKS2, CLEC2B, CLIC5, CNIH1, CNN2, COL5A1,
COL5A2, CORO1C, CRK, CST7, CTNND1, CTSS, CTTN, CXCL10, CXCL11, CXCL8, CYB5A, CYB5R4, CYCS, CYP4B1, CYTIP, DAD1, DAXX, DCTN4, DKK1, DOK5, DSG3, DUSP2, EAPP, EDNRB, EGLN1,
EGLN3, EGR1, EGR2, EGR3, EIF2S3, ELL2, EREG, ETS2, EVI2A, EXOC5, F2R, F2RL1, FABP1, FABP4, FABP5, FABP7, FBN1, FDX1, FGB, FGFR3, FGG, FPR3, FSCN1, GADD45B, GAS1,
GASK1B, GBP1, GBP2, GGH, GIMAP4, GLIPR1, GM2A, GNA13, GNAI1, GOLT1B, GPM6B, GPR171, GPR65, GPX7, GRB7, GSTO1, HIGD1A, HIPK3, HLA-DQB1, HMGCS2, HOPX, HSD11B1, HSPD1, HSPE1, HTATIP2,
ID1, ID3, IFI16, IL15, IRF1, ITGA6, JPT1, KLF10, KLF4, KLF6, KLF9, KLK7, KRT17, KRT6A, KRT81, LAMP3, LAPTM4B, LAPTM5, LCP1, LMO4, LPXN, LY6D, LY75, LY96, MAFF,
MAGEA1, MAGEA12, MAGEA3, MAGEA6, MAL, MARCKS, MCL1, ME2, MMP12, MRPS16, MT1F, MT1H, MT1HL1, MYO1B, NAB1, NCF2, NDC1, NDUFB5, NEDD9, NLRP2, NNMT, NR4A3, NRN1, NUDT21, OSTF1,
OXA1L, PALLD, PDE4B, PEX11A, PHLDA1, PI3, PIGP, PON2, POPDC3, PPARG, PSMA6, PSMG1, PTBP3, RAB11FIP1, RAC2, RALB, RCAN1, RDX, REEP5, REL, RGCC, RHOH, RPL39L, RTP4, S100A10,
S100A7, S100A9, SCARB2, SCYL2, SDC2, SELL, SERPINB1, SERPINB3, SERPINB4, SERPINB9, SGPP1, SIK1, SIRT3, SKAP2, SLC16A1, SLC1A1, SLC22A4, SLC2A5, SNRPB, SPON1, SPP1, SPRR3, SPTSSA, SRGN, STK17A,
STOM, TAGLN2, TCEAL9, TFEC, TFRC, TGFBI, THBD, THY1, TLR4, TM4SF1, TMEM14A, TMEM50B, TNFAIP3, TNFAIP6, TP53I3, TPM4, TSC22D1, TSPAN6, TSPAN7, TYRP1, UBE2E3, UBE2G2, UQCRH, VAMP5, ZNF586

Set: FK-888
